# CPC006 MCF7 24H-BRD-K12762134-11.1

Organism: Homo sapiens
Source: Enrichr library LINCS L1000 Chem Pert
Set type: genes differentially expressed after treatment with a drug or compound
Resource: https://clue.io/

Up-regulated or higher (22):
ADH5, ALDH3B1, AMDHD2, BAG4, BMAL1, C2orf68, EI24, EIF1AX, ERAP1, ESR1, GJD2, INTS3, PGM1, PNP, PRKAR1B, PROS1, STK10, SYNGR3, TAF1A, TMCO1, TMEM97, USP14

Down-regulated or lower (6):
- APBB2 (amyloid beta precursor protein binding family B member 2)
- ATP2B4 (ATPase plasma membrane Ca2+ transporting 4)
- CMA1 (chymase 1)
- CPSF7 (cleavage and polyadenylation specific factor 7)
- DR1 (down-regulator of transcription 1)
- TCERG1 (transcription elongation regulator 1)
